Organism: Mus musculus
Source: Enrichr library RNAseq Automatic GEO Signatures Mouse
Set type: genes differentially expressed between conditions of a GEO RNA-seq study

Up-regulated or higher (250):
Ackr2, Adam22, Adamtsl3, Adcy5, Adra1a, Aff3, AI607873, Aldh1a3, Alpk2, Antxr1, Anxa5, Anxa6, Aoah, Apba1, Apod, Arrb1, Atp2a3, Atp5if1, Atp8b1, Axl, Blvrb, Bmp3, Bnc2, C1galt1, C1qa,
C1qb, C1qc, C1qtnf1, C1s1, C3, C4b, Cadm3, Casp12, Cbr2, Ccl11, Ccr5, Cd209b, Cd209f, Cd248, Cd34, Cd55, Cd68, Cd81, Cep164, Ces2g, Chd3, Chrdl1, Clec10a, Clec2d, Clip4,
Clmp, Col14a1, Col16a1, Col5a1, Col6a1, Col6a3, Cped1, Cpxm1, Csf1r, Ctsa, Cuedc1, Cxcl12, Dab2, Dclk1, Dclre1c, Ddah1, Ddr2, Ddx60, Dnajb13, Dnm1, Dock8, Dse, Dsel, Dusp3, Ednrb,
Efhd1, Ehd4, Lbp, Emilin1, Ext1, Eya4, F13a1, Fbln2, Fbln5, Fbxw17, Fcna, Fndc1, Folr2, Fstl1, Fyn, Gaa, Gas6, Gas7, Gatm, Gfpt2, Gpam, Gpx3, Grb10, Grn, Htra1,
Ifi205, Ifi211, Ifitm2, Ifitm3, Igfbp4, Igfbp7, Igsf10, Il13ra1, Il17ra, Il4ra, Irak3, Irs1, Islr, Itga11, Itgad, Itsn1, Ivns1abp, Kcnj14, Klhl13, Lair1, Lamb1, Lgi2, Lgmn, Lhfpl2, Lonrf2,
Loxl1, Lpar1, Lpp, Lrg1, Lrp1, Lrrn4cl, Lsp1, Ltc4s, Lum, Lyve1, Maf, Maged1, Man1a, Man1c1, Marcks, Medag, Mgl2, Mmp2, Mmp3, Mrc1, Mrc2, Mup10, Mxra8, Naalad2, NAT6,
Ndrg2, Nedd4l, Nek6, Ngfr, Nhsl2, Nova1, Nrp1, Ntrk2, Ogn, Olfml2a, Osmr, Oxtr, Pamr1, Pcolce, Pcolce2, Pcsk5, Pdgfra, Pdlim7, Pdpn, Peg3, Pknox2, Pla1a, Plekha6, Plekhh2, Plod2,
Plpp3, Plppr3, Pltp, Plxdc2, Poglut3, Prps1, Prr32, Prrx1, Ptgfr, Ptprs, Pyroxd2, Rad18, Rcn3, Reps2, Resf1, Rgl1, Rnase4, Rnasel, Robo1, Rpl23, Rps26, Scara3, Scpep1, Sdk1, Selenop,
Sema3c, Sema4a, Septin9, Serpinb6a, Serpinf1, Serping1, Sfrp4, Sh3pxd2b, Sidt2, Siglec1, Sipa1l1, Slc35g1, Slc40a1, Slc4a11, Slc5a3, Slc9a9, Sncg, Sned1, Socs2, Sox4, Sparcl1, Spon1, Spon2, Srpx2, Ssc5d,
St3gal2, Susd1, Svep1, Sycp3, Synpo2, Tbc1d2b, Tenm4, Tgfbr2, Tgfbr3, Tgm2, Thbs1, Thbs2, Thy1, Tmeff2, Tmem100, Tmem140, Tnfaip2, Tnxb, Tpcn1, Ubb-ps, Unc79, Vcam1, Vezf1, Vwa5a, Zfp704

Down-regulated or lower (250):
Acsm3, Gm14416, Ptprd, Apmap, Vegfa, Aldh5a1, Prkaa2, Kcnb1, Arhgap5, Tmem179, Ddx27, Rnf144b, Ankef1, Glis3, Pygb, Adrb3, Itga6, Rbm38, Aldh1a1, Jag2, Lmtk2, Sypl1, Podn, Pten, B3glct,
Myo1b, Sh2b2, Lctl, Fgfrl1, Cimap1c, Dele1, mt-Atp6, Ddr1, Vps13a, Nupr1, Cldn22, Eif4a1, Acvr1c, 2010003K11Rik, Adap1, Ppm1k, Mims2, Mogat1, Slc2a1, Slc7a8, Phgdh, Retn, Acss2, Acaca, Rorc,
Bcat2, Uso1, Gm5627, Me1, Ptgr3, Pde3b, Myo7a, Ywhab, Lrrc4c, Lyz1, Fdft1, Fhl1, Ptger3, Spn, Sox6, Smim1, mt-Nd4, Txnrd3, Myom3, Gpd2, Lrrc3, Fgfr2, Cib2, Kdm6b, Serpina1a,
Setd1b, Prrg3, Ppp1r3c, Pgm2, Plpp6, Gzf1, Sfxn1, Scn7a, Gpd1, Med12l, Gm7329, Pax5, Stxbp6, Hnrnpul2, Pcbp2, Pacsin3, Cyp2e1, Zfp979, Pcx, Scd1, Adissp, Parm1, Thrsp, Acss1, Aoc3,
Dnah3, Trim14, Dcst1, Col6a6, Gramd1b, Tle1, Reep6, Ak3, Itgal, Mtrnr2l7, Enpp2, Brpf3, Kcnk3, Isoc2a, mt-Nd4l, Gstz1, Hoxc6, Acly, Hacd2, Klhl2, Mccc1, Apoc1, Mt1, Lgals12, Gsta3,
Aldh1l1, Zbtb7b, Stt3b, Klrk1, Itprid2, Tspan7, Fbxo45, Dennd2d, Pclo, Trf, Xrcc6, Tmem38b, Serpina3c, Aacs, Enpep, Slc16a7, Pole4, Lpin1, Prodh, Rgs5, Cd24a, Mknk2, Acacb, Kcnj15, Sult1e1,
Orm1, Papss2, Slc24a3, Chpt1, S100a1, Axin2, Actn4, Adam23, Thbd, Agpat2, Atp2b4, Slc2a4, Aldh1a7, Gde1, Rbp4, Npepps, C7, Gm8895, RP23-145I16.3, Ptges, Slc25a1, Cobll1, Syncrip, C6, Alb,
Cbfa2t3, Ppm1m, Plxnd1, Abhd3, Fmo1, Tbl2, Mpc1, Epas1, Ehhadh, Sdf4, mt-Nd5, Grk3, Arid1a, Ppa1, Sntb1, Iglc2, Tcim, Ptp4a1, H2-Q10, Fabp5, Rora, Ermp1, Lyst, Pon1, Ncan,
Fcamr, Dtna, Col6a5, Fasn, Prr12, Slc25a35, Gbe1, Pygl, mt-Nd6, Scp2, A530016L24Rik, Stk38, Tmem120b, Dmtn, Lrpap1, Man2a2, Ltbp2, BC035947, Hsd11b1, Arhgap24, Aldh2, Pdk1, Slc1a5, Dnaja1, Cd82,
Arl4a, Adk, Pde1a, Mfng, Cspg4, Lrrc39, Scd2, Maob, Natd1, Serpina3b, C130074G19Rik, Sox7, Syt12, mt-Atp8, Nptxr, Igf2, Sowahc, Taldo1, Prlr, Fmod, Dag1, Arap2, Slc2a13, Rims4, Ass1

Set: Estrogen Study Peri-Prostatic Fat GSE123357 2
Study: GSE123357
